Gene list: Down-regulated Genes In Cerebellum Of Dox Treated FRDAkd Mice At 20 Wk GSE98790
Species: Homo sapiens
Database: Enrichr library HDSigDB Human 2021
Study: GSE98790
Set type: gene signatures collected for Huntington's disease research
Resource: https://www.hdinhd.org/

Genes (13):
BBLN CPSF4L CYB5R3 DPP3 DPY30 FXN GPRC5B LAPTM5 RAB31 RHOBTB2 SEMA5A SNX4 TNC
